# LY-2584702 (tosylate salt)_PANC-1

Organism: Homo sapiens
Source: Harmonizome dataset Tahoe Therapeutics Tahoe 100M Perturbation Atlas
Set type: drug perturbation
Association: gene-drug perturbation associations by differential expression of gene following drug perturbation
Measurement: gene expression by RNA-seq

LY-2584702 (tosylate salt) perturbation in PANC-1 cell line (Tahoe Therapeutics)

Increased expression (100):
FNDC3B, SMAD3, PABPC1, TRIO, KCNMA1, JMJD1C, GAPDH, MYH9, MED13L, PTK2, EIF4G2, HERC4, ASPH, DST, HSP90AA1, ACTN4, RPS16, SBF2, ASAP1, PRKDC, USP34, EEF1A1, IMMP2L, ZFAND3, SEPTIN9,
HNRNPA2B1, LOC102724023, NAP1L1, TBC1D8, RERE, HIVEP2, ANKRD11, AKT2, SAMD4B, HUWE1, IGF2BP2, APLP2, ZCCHC7, UBC, PITPNC1, ZNF292, NPM1, FAF1, HNRNPA1, NF1, SDK1, EIF4G3, RPS12, THOC2, CRIM1,
AKAP13, ZNF638, ATXN1, SFPQ, LUC7L3, PCBP2, REV3L, VMP1, PPP6R3, DSCAM, AFAP1, LRPPRC, CSNK1A1, SRRM2, ITGB1, IGF2BP3, KCNQ5, PHF14, PRRC2C, MSN, MT2A, ARRDC3, SMG1, SAMD4A, BRD2,
DNAJC5, SMYD3, MACF1, NACA, MBNL1, FMNL2, ATP13A3, TBC1D5, GPHN, RPS3, ZNF780B, NUP98, BIRC6, IPO7, PUM1, WDR43, SATB2, ARHGAP26, NAV2, EPB41L2, ARHGEF12, OGT, PTEN, HSPD1, ITGAV

Decreased expression (100):
AKAP12, VIM, HSP90B1, HSPA5, PTMA, AHNAK, TMSB10, TM4SF1, CANX, RPL35A, SERPINE1, SCD, ERRFI1, PDIA3, CTSD, TMEM123, PDIA4, TPT1, P4HB, EGR1, MYL12A, MAP1B, GNAS, RPLP1, ERO1A,
S100A6, RPS24, RPL38, CALR, SEMA4B, HDLBP, TPM4, BZW1, PPIB, ARL6IP1, RPL34, RPL37A, RPL4, KPNB1, HMGB1, PDIA6, HMGA1, H1-0, CAVIN1, HLA-B, PLIN2, DDX50, PJA2, TANC2, YWHAZ,
RPS27A, IRF2BP2, LGALS1, ACTG1, FBXO27, NUCB2, GFPT1, ATP1B1, HNRNPK, EIF2AK1, CDCP1, DDX17, PARK7, JPT2, MAP4, LMAN1, TMEM263, RSL1D1, PHLDA1, RAD21, TAX1BP1, HYOU1, ODF2L, RPL27A, RPS28,
S100A11, WDR45B, ERLEC1, HLA-A, IER3, RPL6, ARCN1, ZMYND8, DNAJC3, CENPF, ARPC2, TMED9, ITPRID2, SLC38A2, COXFA4L3, CD55, MCL1, MYL12B, TUBB, ELL2, ATP5F1B, COTL1, SQSTM1, HM13, CBL
